Organism: Homo sapiens
Source: Harmonizome dataset CMAP Signatures of Differentially Expressed Genes for Small Molecules
Set type: small molecule perturbation
Association: gene-small molecule associations by differential expression of gene following small molecule perturbation
Measurement: gene expression by microarray

Increased expression (97):
GPR153 RAD51 RANBP3 CNTFR AKR1B1 RRP12 LIF TCP11L1 MAFF PIK3R5 SAPCD1 BMP5 MEGF6 ELAC2 PKNOX2 BAIAP3 SMC4 RPL10L SEMA3F STMN4 MSX2 S100A2 SNCA FOXI1 CCKAR
MAPK14 S100A8 PVT1 CACNA1I PVR TENT5C EFR3B FYB1 IGSF6 STON1 VCAN SPON1 CRY2 DOCK10 PAX5 FAM131A PLAC4 MFGE8 CSF1R ZNF287 STIM1 MIER2 ZNF639 FAM76A TBCD
STX7 UBE2I GJB3 LDLRAD4 ZNF589 TESK1 JAK3 PML SLC48A1 ARHGEF28 RUNX1 SLC6A16 N4BP2L2-IT2 CD82 DNAI2 VIPR1 GPER1 CCNO PLAU ARNT TIMP3 TRPC5 CEP250 CD52 GLYAT
FBLN1 MUC3A KCNH2 THBS1 MBNL3 RAB6A FBN1 SGK2 AIF1 IFIT1 TOR4A RPS6KA6 S100A7 DCT PTGIS TRMU ITGA8 KCNJ5 TREM1 HERC5 XYLB CDC42EP2

Decreased expression (98):
IL1B, TMEM53, LMCD1, ZBTB44, ARHGEF10L, CD34, STX1A, JUNB, TMEM131L, VPS9D1, CLCF1, CD83, PNPLA6, PDE6B, FOXRED2, TRIM25, SLCO4A1, MYF5, ELMO3, SLC12A8, TBC1D19, DOC2A, CHRM3, FRMD1, H3C6,
MAMLD1, MACF1, PCDHB8, PLCD1, HOXA4, DNAJA4, TRAIP, RNF39, BCL11B, H2AC13, TRAPPC14, WLS, TUT1, RAB3IL1, ONECUT2, CBX4, ZBTB22, CYP26A1, PTPRE, NPIPB3, ITGA10, ROBO3, HDAC5, NOL12, MON1B,
RNPEPL1, PRSS53, FAM30A, IGSF1, TNFRSF11A, IFI27, SMPD2, FBXO4, PTPN14, POLL, RAB3D, SAA4, PIGQ, GNL1, RCAN3, SPSB1, CLN6, CGA, S100A9, TAF13, DYRK3, ST3GAL1, RNF126P1, EFNA3, SETD1A,
MVP, PRELID3A, NALF2, RBM38, GIT1, CA5BP1, GABRA2, ALOX12P2, PIGN, PHEX, GADD45G, HOXC10, PTPRS, CIDEC, PPP1R3C, BTBD2, DNMT3A, C5AR2, MGAT1, CRADD, POM121, CRIP1, SAMD9

Set: glimepiride-4973
